# BRD-A08003242_RHODOMYRTOXIN B_A549_24.0_h_10.0_um

Organism: Homo sapiens
Source: Harmonizome dataset LINCS L1000 CMAP Signatures of Differentially Expressed Genes for Small Molecules
Set type: small molecule perturbation
Association: gene-small molecule associations by differential expression of gene following small molecule perturbation
Measurement: gene expression by L1000 assay

Increased expression (124):
1060P11.3 AARS1 AHNAK2 AKT3 ANXA3 APOD AREG ARHGEF2 ATF3 ATF4 AZGP1 BTG3 CAPG CARS1 CCNB1IP1 CD44 CD79A CDC42EP3 CDKN1A CEBPG CHI3L1 CLDN3 CPM CXCL2 CXCL3
CYP51A1 DCLK1 DDIT3 DDX10 DHRS7 DNAJB9 DSTN DUSP5 EGFR EIF1B EPAS1 FABP4 FHL2 FOSL1 G0S2 GADD45A GADD45B GEM GFPT1 GPM6A GPM6B GRB10 GRIA2 GSDME HERPUD1
HK2 HLA-E HMGCS1 IER3 IFRD1 INSIG1 ITGA6 JUN KLF4 KLHL24 LDLR MAFF MBNL2 MEOX2 MET MME MS4A1 MSMO1 MTMR11 MYO1D NAV2 NEBL NFIL3 NFKBIB NPC1
NPIPB3 NUPR1 PEA15 PFDN2 PHGDH PHLDA2 PLCB4 PLPP3 PRKAG2 PRUNE2 PTGER4 PTX3 PYCR1 PYGB RBCK1 RELB RGCC RNASE1 RRAS2 RTN1 SARS1 SAT1 SCGB2A2 SDCBP SERPINE1
SHMT2 SLC6A8 SLC7A11 SOX9 SQLE SRPX ST18 STC2 STX1A SYNJ2 TAF1D TFF1 TIPARP TMEFF1 TRIB3 TSC22D3 TXNIP UPP1 VAT1 VEGFA VWF XIST YARS1 ZNF91

Decreased expression (144):
PSPH, ALDH3A1, KIF20A, PXDN, DTL, SHQ1, SLC27A2, LIG1, BRCA1, NTS, H2AX, CENPF, IMPA2, FANCI, BLM, VCAN, AKR1C3, RMI1, CHMP6, HEXIM1, TESC, ZWINT, MYCBP, DEFB1, CCNA2,
WNT5A, CXCL14, MYD88, ERI2, UCP2, LEF1, TSPAN13, NPY, CSE1L, ADD3, ALDH18A1, RAD51, LUM, CRIP1, PTPN13, CDK1, TRIP13, ATAD2, NQO1, MCM4, IRX5, CBX3, LMNB1, RRM1, DOK4,
SUV39H1, MCM10, TUBB, ASF1B, TK1, AKR1C1, HAT1, CCNF, PKM, GINS1, COL5A1, MYH10, TPGS2, TYMS, POLA1, TMOD1, UNG, TUSC3, RBP1, TSPYL5, GNAL, TUBB4B, IGFBP3, SRSF6, CHAF1A,
KIF11, PPP1CA, PRSS23, S100A8, EMP2, CBX5, IDH2, IFIT1, NUP210, AKR1C2, POP5, HSPA1A, SFPQ, DHFR, PIK3C2B, DUT, PRC1, RFC5, LSM3, TXNDC9, ATP2B4, MCM5, MCM3, BIRC5, CDC25A,
CENPU, PSMD10, CHCHD7, PCLAF, RPA3, PON2, NCAPG2, MCM6, TMEM14A, PLK2, SNRNP25, AURKB, SPRR1A, SLC1A1, UPK1B, CEMIP2, HMMR, RRM2, CHSY1, HOXC6, TFDP1, AURKA, RAB11A, FEN1, CDCA4,
KIF14, BST2, SMAD1, ROBO1, GINS2, LYPD1, TNFSF10, CYBA, DLGAP5, MGST2, POLE2, CDC45, MKI67, CCND3, TACC3, PPIF, VRK1, CEP55, MCM2
